# CPC019 HA1E 6H-BRD-K86899078-10.0

Organism: Homo sapiens
Source: Enrichr library LINCS L1000 Chem Pert
Set type: genes differentially expressed after treatment with a drug or compound
Resource: https://clue.io/

Up-regulated or higher (51):
- BCKDK (branched chain keto acid dehydrogenase kinase)
- CD7 (CD7 molecule)
- NFKBIE (NFKB inhibitor epsilon)
- ARHGAP19 (Rho GTPase activating protein 19)
- CDK13 (cyclin dependent kinase 13)
- AJAP1 (adherens junctions associated protein 1)
- APOE (apolipoprotein E)
- ASMTL (acetylserotonin O-methyltransferase like)
- NOTCH1 (notch receptor 1)
- IGHM (immunoglobulin heavy constant mu)
- MVB12B (multivesicular body subunit 12B)
- ZNF816 (zinc finger protein 816)
- BCL10 (BCL10 immune signaling adaptor)
- INF2 (inverted formin 2)
- GADD45B (growth arrest and DNA damage inducible beta)
- ADH5 (alcohol dehydrogenase 5 (class III), chi polypeptide)
- NR3C1 (nuclear receptor subfamily 3 group C member 1)
- TMPO (thymopoietin)
- CRY2 (cryptochrome circadian regulator 2)
- FGFR3 (fibroblast growth factor receptor 3)
- BATF (basic leucine zipper ATF-like transcription factor)
- CTSE (cathepsin E)
- CCNF (cyclin F)
- CCL17 (C-C motif chemokine ligand 17)
- COX5A (cytochrome c oxidase subunit 5A)
- CLEC4A (C-type lectin domain family 4 member A)
- GYS1 (glycogen synthase 1)
- ASPH (aspartate beta-hydroxylase)
- TDRD3 (tudor domain containing 3)
- DCAF8 (DDB1 and CUL4 associated factor 8)
- ARHGAP28 (Rho GTPase activating protein 28)
- NRXN2 (neurexin 2)
- CRTC3 (CREB regulated transcription coactivator 3)
- DSG2 (desmoglein 2)
- DBP (D-box binding PAR bZIP transcription factor)
- CCR9 (C-C motif chemokine receptor 9)
- SLC14A2 (solute carrier family 14 member 2)
- EPHX2 (epoxide hydrolase 2)
- C5 (complement C5)
- APBA1 (amyloid beta precursor protein binding family A member 1)
- P2RY2 (purinergic receptor P2Y2)
- IDH3A (isocitrate dehydrogenase (NAD(+)) 3 catalytic subunit alpha)
- C1orf35 (chromosome 1 open reading frame 35)
- APMAP (adipocyte plasma membrane associated protein)
- PLK1 (polo like kinase 1)
- RETREG2 (reticulophagy regulator family member 2)
- CA12 (carbonic anhydrase 12)
- HCN2 (hyperpolarization activated cyclic nucleotide gated potassium and sodium channel 2)
- AAGAB (alpha and gamma adaptin binding protein)
- TFDP1 (transcription factor Dp-1)
- NAXD (NAD(P)HX dehydratase)

Down-regulated or lower (32):
MFNG, IGSF9B, ZNF79, REX1BD, COPS8, RFC2, NBR1, ITIH4, CEP135, MAP2K2, CHML, PPAN, MTMR7, ZNF783, MBD3, LSM14A, DYRK1B, OSBPL3, NCR3, SLC19A4P, CCNC, CUL9, MEIS3P1, ZNHIT6, ZNHIT2,
CDK10, TBC1D1, STMN1, IRS4, KDM3A, IFT81, KXD1
